Organism: Homo sapiens
Source: Harmonizome dataset LINCS L1000 CMAP Chemical Perturbation Consensus Signatures
Set type: small molecule perturbation
Association: gene-small molecule associations by differential expression of gene following small molecule perturbation
Measurement: gene expression by L1000 assay

Increased expression (234):
RPS18, RPS10, PPIA, RPL32, RPAP3, DDX52, BTN3A2, BTN2A2, EXTL2, DDHD2, UPK1B, ZNF318, LRBA, MR1, EXD2, C1RL, SCARA3, SYNRG, PDE10A, HDAC3, MSH3, ALDH18A1, DGLUCY, TRIP11, CSN2,
MON2, DNAJC16, GLMN, ECM2, KIAA0586, ARL3, BCL9, NUP205, TMEM231, LIMA1, BTN3A3, SEM1, CPD, BTN2A1, ADAM12, ITGBL1, PLCB4, RAB28, GNPDA1, VAMP4, FBN1, RPL31, ENOX2, KIF2A, NEK1,
S100PBP, EXOC2, BACE1, AGGF1, IFI16, BRAF, FAM149B1, MARK1, FAM50B, TERF2, HLA-DMA, ANKRD17, MAPK9, TENM4, CFH, PSMB10, TCEA2, HOXA1, IFT74, GRAMD2B, OXCT1, CAPN7, RPGRIP1L, DAAM2, CCNT2,
LRP6, NIT1, SERPING1, WDR59, LUM, CDYL, ATP2B4, WDR19, PSMB9, TP63, TRAPPC11, MCCC2, ANKRA2, STAT5A, RPAP2, HERC3, RASSF9, RARS1, MCCC1, KIDINS220, TRMT1L, SYNE3, FNBP1, SNAPC3, GAS1,
CCN3, TCEAL9, RPL7A, TNFRSF9, MRFAP1L1, CDR1, LAPTM4B, HPS5, BTN3A1, APPBP2, HOXC10, ZHX3, ACOT13, RAB23, HES1, BMPR1A, ANKS1A, RPL37A, CCN4, RNF111, ZNF292, DVL3, GLT8D1, PIK3R3, NEK9,
LRCH3, COPZ2, CCPG1, DNAJC12, HS3ST1, ZNF467, PAAF1, STX17, CYLD, IFT70A, MFAP1, TBC1D2B, ADD3, RIT1, WASHC5, ZNHIT6, LTN1, PIK3C3, DST, CLIC2, FEZ2, HMGCL, SMUG1, SIK2, RAB9A,
PRCP, CYP1B1, UTP25, ZCCHC24, HARS2, TRDMT1, IFT38, PACRG, ZFYVE26, CRYZL1, DSG2, EIF4G3, CTSK, MRE11, ZNF672, SAP30, KIF26B, KMT5B, PEX1, NYNRIN, SLC30A5, DICER1, PLTP, PEF1, SOCS5,
BICC1, INTS9, CRNKL1, NF1, ME3, ADAMTS2, GPX3, PHF21A, CEP70, UPF3B, DMXL1, BDH2, LOX, BRD8, GATAD1, SULF1, LRRC15, ANKRD26, MANEA, TP53BP1, GCFC2, IRGQ, PTPN13, PLAGL2, DPYD,
IKBKB, PIKFYVE, MXRA5, STAM2, MYO1D, UPF3A, NR1H3, SMARCA2, SORBS2, ADA, BLTP1, DESI1, PPP1R8, ZNF248, PCMT1, PHTF1, SLC35E1, RCOR3, HEG1, TMOD1, IFT140, EYA1, MCTP1, OARD1, ALX1,
GUCY1B1, TSEN2, BBS1, METTL18, TRIM32, NUP153, GOLPH3L, ARFIP1, PKD1

Decreased expression (351):
DOC2A, CLN6, LHCGR, SLC47A1, LSR, NME1, HPCAL4, KCNK7, OLA1, COX5A, DOK3, PRR34, SMPD2, RNF126, FABP7, LGALS4, RPIA, MYO15B, FGF22, TSPO2, CHODL, CRHR2, NPBWR2, TMEM59L, CALB2,
TACR3, ALLC, GNAI2, ADAP1, BOP1, UCKL1, MCHR1, TUBB6, ART4, SYN1, INHA, NCAPH2, EPS8L3, S100G, MAPK3, TMSB10, GRM2, SLC52A2, RBM38, UBE2S, IFNA21, RNASET2, RPL36, SDF4, LAMP5,
RASAL1, SNRPF, BMP15, AEN, TRAF2, E2F1, SLC7A4, U2AF2, MAP2K2, SLC6A3, TIMM44, NMRK2, MAST1, OR2W1, GRM7, PPDPF, SNCB, AVP, LRP1B, KCNQ2, MDH2, TMEM151B, GNG3, ATP5F1D, BAK1,
GYPC, PCYT2, GPA33, GSC2, EFNA2, CARM1, MMP17, DNASE1L2, SIGLEC5, KRT85, ARSA, ADISSP, SLURP1, TRMU, SLC17A6, NOC2L, SLC17A7, MED9, SGTA, ATAD3A, TMC7, HSD17B2, SPTBN5, ILKAP, ATP5F1E,
MBOAT7, KBTBD11, BSG, ATP13A1, CLDN18, CLTB, CDKN1A, GNB2, SLC25A42, SNRPA, GAL3ST1, ABHD17A, UCN, CD5, SIRT7, NECAB3, LTK, INAVA, MBD3, ZC3H3, MYO1A, MC4R, FAM76A, OR1A2, ATOH1,
PAX7, SLC25A6, ZNF787, ESRRA, TGM3, HEYL, MYH7, TXNL4A, MAP2K3, SRY, SLC7A5, KRTAP4-7, MRPL12, KCNJ10, TOLLIP, POU1F1, TRIM15, VILL, ARVCF, VDAC2, OAZ1, GID8, DISC1, SCN3B, SLC22A14,
TREX2, ADRM1, DNAJA4, SLC2A4RG, PRDM8, NDUFA3, MICAL1, SSTR3, SLC6A20, BMP7, PSMF1, P4HB, IFNA7, SCRIB, PGF, UBE2M, APOL5, CLPTM1, CYP11A1, MYOZ3, GPR3, GJA3, PLEK2, CCT5, B3GALT1,
RPL14, SLC10A2, NKAIN1, HTR1D, SLC5A4, PTDSS2, RUSC2, ZNF835, CDT1, GRID2, ANGPTL4, LAD1, FAM53B, KRT83, GJB3, C6orf15, C1orf35, CAMKV, HS3ST2, SLC16A3, C1orf115, KCNV1, CYP19A1, CCK, TBC1D29P,
H1-0, CABP5, CDC37, LRRC75B, NCR2, PPY2P, NXPH3, COL17A1, SLC2A4, HPCAL1, DENND2A, CACNG2, SLC35F6, CPNE6, EEF1D, HS3ST3B1, OPRD1, ARHGDIG, KIR3DL1, IFNA14, TSPAN32, PLA2G10, PRSS50, RPRM, HSD3B2,
CHMP1A, SH3GLB2, ARPC2, DUS1L, NR1I2, SYNGR4, GCM1, ECM1, VPS53, ADAM11, HJURP, DGKQ, DNM2, SCRT1, TTC22, CHRNE, MYO16, SNN, SCTR, RRP9, ARHGEF16, FZD9, FUT3, ESD, OSBPL7,
TUBB4B, DGAT1, MAFG, GDPD3, GET1, TAS2R13, USP13, MOS, CLCN7, BEST2, ANKRD1, PGAP2, GUK1, ZNF440, POLR2J, SAP30BP, TJAP1, AHCY, NCLN, CXCR5, KLF6, GUCY2C, POU5F1B, EDN1, HHLA2,
CACNG3, AKR1B10, MEP1A, HTR1A, RPL38, ARMC7, CBX4, UROS, MYL11, CASZ1, CDHR5, SPINK4, HAO2, CCL23, EMX1, DNAJC4, MRTFA, GPR31, ART3, GSK3A, PDCD1, AAMP, SIGLEC8, CACNG1, KRTAP5-8,
RAPGEF4, GRIA1, ST6GALNAC4, RXRG, SNAPC2, ZMAT5, GNAS, GPR173, JPH3, CAMK2A, APRT, ITGB1BP2, OASL, TRPC5, ADIPOR1, CLIC3, CLDN14, PLEKHG6, GMPPA, EBNA1BP2, CAMK1G, RASGRP2, CHRM5, LILRB1, DHX34,
NR5A1, SEC11A, ITPKA, R3HDM4, PRMT1, MAP3K10, TRIM46, P2RY4, NPAP1, CACNA1E, ASB6, PEBP1, CENPA, COPS7B, EDEM2, SLC7A1, PRDM9, GLRA1, UGT2B28, PXMP4, SBF1, CGB3, FRS3, CATSPERZ, GSTT1,
HSF1

Gene list: BRD-K74568352
